# ATXN1

Organism: Homo sapiens
Source: CM4AI KOLF21J CRISPRi Gene Perturbation Atlas, Harmonizome

Up-regulated genes (217):
ACAN, ACP4, ACTL10, ADRB2, AGT, AIMP1, ALOX15, ALX1, AMER2, ANKRD30B, AP3S2, APLN, ART4, ASCL3, ASPHD2, ATOH1, ATOH8, ATP6V1G2, AVP, B3GNT9, B4GALNT1, BCAP31, BHLHA9, BHLHE40, C10orf90,
C18orf63, C1orf185, C1QTNF9, C20orf144, C8orf89, CA8, CABIN1, CASQ2, CATSPERD, CCDC81, CCL27, CD52, CD81, CDC5L, CELF6, CEP85, CFAP47, CFI, CIROP, CLCF1, CLIC5, CPLX4, CRYBB2, CTSW, CTXND1,
DEFB134, DIO2, DLK2, DRD5, DYTN, EGR2, EIF1B, ELAVL4, ELF4, ELL2, ENTPD2, ESPNL, ESRP1, ETFBKMT, EXTL1, FAM151A, FAM177B, FFAR4, FMO3, FOXS1, FRG2C, FRMD1, GAB3, GAPDHS, GC,
GK3, GMEB2, GNRH2, GOLGA8M, GOLGA8N, GPT2, GRIK2, GZMA, H2BC3, HAUS1, HBA2, HBG2, HIC1, HOMER2, IARS2, IFFO1, IGFALS, IRAG2, ISL1, ITIH1, IZUMO4, KCNC2, KLK2, LGR5, LHX5,
LIPJ, LY6H, LY6S, MEP1B, MFNG, MOV10L1, MRPL14, MSC, MUC22, MYH7, NANOS3, NEIL3, NEURL3, NFILZ, NHERF4, NIPAL4, NKX2-6, NOTCH2NLB, NR5A1, NTHL1, NWD1, OC90, OCM, OLFM4, OR11A1,
OR2J2, OR56A3, ORM2, OTOF, P2RX7, P2RY13, PARPBP, PCGF1, PCTP, PHTF2, PIM1, PLEK2, PPP1R3G, PRDM6, PREP, PRICKLE4, PROZ, PSME3, PXT1, RAX, REELD1, REN, RNASE9, RNF170, RPIA,
RS1, RSPH4A, S100Z, SCNN1B, SERPINB5, SIDT1, SIGLEC15, SIM2, SLC25A17, SLC35G5, SLC39A10, SLC39A12, SLC51A, SLC5A9, SLC7A9, SMG1, SMIM17, SMIM32, SMIM43, SMPD1, SOX18, SPATA22, SPHK1, SPINK9, SPX,
SRPX2, ST18, ST6GALNAC5, STAP1, STEAP4, SYCP2, TAF9B, TBX1, TBX15, TDRD9, TEX13C, TEX53, TLR5, TLR7, TMEM191B, TMPRSS11A, TMPRSS4, TNFSF10, TNNT3, TOGARAM1, TP53INP2, TREH, TRIM37, TRPM5, TSGA13,
TSPAN16, TSPOAP1, TTC16, TTC24, UBXN10, UMODL1, UPK1A, USF2, USP26, VSIG10L2, WDR37, WFDC6, XAF1, ZBED6, ZC3H11C, ZFP14, ZNF728
